Organism: Homo sapiens
Source: Enrichr library LINCS L1000 Chem Pert
Set type: genes differentially expressed after treatment with a drug or compound
Resource: https://clue.io/

Up-regulated or higher (153):
AASS ABCA4 ABCC6 ACTG1 ACVR1 ADCY2 ADGRL4 ADH5 ADRA2B ADSL AKR1B1 ALDH7A1 ALX3 ANP32A ANXA4 AP2S1 AP3S2 APC APC2 ARSL ASRGL1 ATP1B2 ATP2B1 ATP5F1D ATPAF2
ATXN10 AURKA BBIP1 BCL10 BCL7A BIRC2 BMAL1 BRAP BTBD2 BTBD3 BTBD7 BTD BTF3P11 C11orf71 C1orf115 C2CD5 C5 C6orf62 CA4 CACNG4 CACNG5 CBLL1 CCDC59 CCL25 CCNG2
CD300A CD3E CDC27 CDH3 CDKN2D CEP131 CEP72 CEP76 CEP85 CERS4 CETN1 CHRNA3 CHRNA9 CILP CLDN7 CNPPD1 COLGALT2 COPZ2 CPD CTBP2 CUL4B CUL5 CYP2E1 DBP DCAF11
DHX9 DRD2 DYNC2LI1 ECHDC2 EI24 EIF1AX EMC7 EPOR EPS8L2 ERAL1 EZH2 FAIM FAM149B1 FAM20B FBXL12 FLJ42627 FOXRED2 GABRA3 GADD45B GGA1 GHR GLUL GPC1 GPRC5C GRN
GTF2H3 HDAC6 HEMK1 HLF HNF4G HOMER2 HUNK HUS1 IFT122 ITGA2 ITGA4 JPT2 KIF5C LMO4 MNAT1 MPC2 NKAPD1 NOP14-AS1 NOS3 NPHP4 NPRL3 OGFRL1 OR2B2 PAX4 PAX8
PHKB PKP3 PLCE1 PPARG PRCP PSMB8 PSMD10 RAP1GAP REG1CP RNH1 SH3BP5 SIRT3 SLC5A6 SNCA STIMATE TANK TCERG1 TCP11L1 TLCD3A TMEM259 TRIM13 UBE2C UBQLN2 UGT8 XK
ZC3H7B ZNF821 ZNF83

Down-regulated or lower (72):
AKAP13, ALDH9A1, ALDOA, ANO1, ANO2, APPBP2, ARHGEF17, ARID3B, ARPC2, ATP5MJ, ATXN7L1, BABAM2, CACNA1I, CALM1, CAPZA2, CASP10, CASP3, CD86, CD8A, CDKN1C, CLEC1B, COG7, COX7A2, COX7B, CTSE,
DEGS1, DNAJB1, DUSP1, EED, EGFR, EGLN1, EID1, EPHA4, ESR1, FERMT2, GADD45A, GCNT3, GFPT1, GMDS, GTF2E2, GYG2, H2AC8, HLA-DMA, HOXD3, HROB, HSPH1, IGFALS, IL16, IL21R, ITCH,
ITGB5, ITIH4, KIF14, LINC01565, MAPKAPK2, MELK, NGRN, OXCT1, PAPPA2, PCM1, PHGDH, PIK3R4, RBMX, RECK, RPN1, SNHG20, STAT3, STAT5B, TP53BP1, VPS26C, WDR26, ZNF586

Gene set: CPC007 A549 6H-BRD-K05153001-10.0
